BRD-K45031696_N-(4-(5-(benzo[d][1,3]dioxol-5-yl)-3-methoxy-1H-1,2,4-triazol-1-yl)phenyl)-2-(phenylthio)acetamide Secin H3_VCAP_6.0_h_10.0_um
Homo sapiens, Harmonizome dataset LINCS L1000 CMAP Signatures of Differentially Expressed Genes for Small Molecules

Set type: small molecule perturbation
Association: gene-small molecule associations by differential expression of gene following small molecule perturbation
Measurement: gene expression by L1000 assay

Increased expression (14):
- CLDN10 (claudin 10)
- RGS5 (regulator of G protein signaling 5)
- LAMA4 (laminin subunit alpha 4)
- KCTD12 (potassium channel tetramerization domain containing 12)
- SPARCL1 (SPARC like 1)
- KCNJ16 (potassium inwardly rectifying channel subfamily J member 16)
- MCM5 (minichromosome maintenance complex component 5)
- CPE (carboxypeptidase E)
- CORO1A (coronin 1A)
- DLK1 (delta like non-canonical Notch ligand 1)
- DEPTOR (DEP domain containing MTOR interacting protein)
- TLE2 (TLE family member 2, transcriptional corepressor)
- MUC16 (mucin 16, cell surface associated)
- 1060P11.3

Decreased expression (15):
CA2, CLCN3, CYP1B1, EIF2S3, GHR, GLRX, LUC7L3, MYO6, NFKBIA, PLS1, SDC2, SEC62, SERPINB5, SLC4A4, TIMP3
